Organism: Homo sapiens
Source: Enrichr library LINCS L1000 Chem Pert
Set type: genes differentially expressed after treatment with a drug or compound
Resource: https://clue.io/

Up-regulated or higher (3):
- CYBA (cytochrome b-245 alpha chain)
- GADD45B (growth arrest and DNA damage inducible beta)
- CDKN2A (cyclin dependent kinase inhibitor 2A)

Down-regulated or lower (3):
AGR2 RGS5 SERPINB2

Gene list: LJP007 A549 24H-cabozantinib-3.33
